# BRD-K10882151_BO2 (inhibits RAD51)_HEPG2_6.0_h_40.0_um

Organism: Homo sapiens
Source: Harmonizome dataset LINCS L1000 CMAP Signatures of Differentially Expressed Genes for Small Molecules
Set type: small molecule perturbation
Association: gene-small molecule associations by differential expression of gene following small molecule perturbation
Measurement: gene expression by L1000 assay

Increased expression (51):
SQLE, CHAC1, AKR1C1, SERPINE1, DHCR24, MDK, SLC7A11, CX3CR1, CAPN2, HLA-DQA1, PLEC, BLVRB, PEG3, ADM, DDIT4, HMOX1, NPTX2, HSPA6, TXNIP, EIF5A, FDPS, SLC16A3, STAR, HMGCS1, KLK6,
LDLR, TNFRSF1A, HSPA1A, MB, DHCR7, C6orf62, IGHD, SCD, IKZF1, ADA2, IER5, MUC5B, HMGCR, 1060P11.3, HERPUD1, S100A14, CD55, VPS28, CEMIP, AKR1C2, DLK1, COL1A1, BAG3, MSMO1, UPP1,
S100P

Decreased expression (44):
MGP CCNA1 ABCC6 AGT FASTKD5 MAGEA6 RPIA MAOA AMACR TFRC MMP12 UGT2B28 TCF4 FABP7 ADAM19 DDX21 PEBP1 ABAT ADH1B SLC4A4 GZMB LAMB1 CCDC86 SLC26A2 PAN2
KIAA0485 GATM MAGEA3 SLC27A2 OLFM4 APMAP FMO3 EFEMP1 MRPL19 RNF128 COL9A3 ARL6IP5 BCHE ADAMTS1 COBLL1 GAD1 FERMT2 CERS6 ITPR2
